linc1427 experiment 107
Mus musculus, LncRNA2Target, expression changes after lncRNA knockdown or overexpression

Genes that go up (10):
Dubr, Magea9, Efnb1, Clec4f, Cryaa, Postn, Clmp, H1f10, Tenm4, Loxl2

Genes that go down (2):
- Enah (ENAH actin regulator)
- Thbs1 (thrombospondin 1)
